Organism: Mus musculus
Source: Enrichr library RNAseq Automatic GEO Signatures Mouse
Set type: genes differentially expressed between conditions of a GEO RNA-seq study

Up-regulated or higher (250):
Gm12070, Slc4a8, Frmd4b, Bckdha, Fbxo6, Hpse, Ctsz, Hps1, Mrpl28, Plpp5, Colgalt1, Kctd17, Tmem147, Ptbp1, Pebp1, 2900026A02Rik, Zfp385a, Igf2bp3, Idh2, Prmt1, Aco2, Sil1, Cryl1, Plxnb2, Ddost,
Rnf220, Qdpr, Sdhc, Mcm3, Gpnmb, Mmp28, Tmt1a, Ckm, Pvr, Rasa4, Hmga1, Gm13394, Tspo, Gusb, Mcm6, Jpt2, Hoxa10, Slc25a10, Ctc1, Gm13456, Gm10221, Gnptab, Osbpl3, Hsp90ab1, Tmem229b,
Ctnnd1, Il31ra, Ext2, Rapsn, Mgme1, Abhd14a, Crtap, Aldh9a1, Slc35h1, Gpx3, Gm7488, Arhgef10l, Gstm4, Dse, 9430069I07Rik, Prmt5, Oaf, Cuta, Idh3a, Echs1, Atic, Nrros, Hpgd, Myc, Rab7b,
Lyl1, Mogs, Nup210, Adarb2, Shisa2, Fermt3, F10, Mrpl12, Slc25a5, Ruvbl2, E2f1, Limk1, Ivd, Srm, Hyou1, Tmem109, Selenbp2, Mfsd1, Daglb, Zbed3, Eya1, Ccdc154, Adgra2, Ung, Mcm5,
Mfge8, Manba, Glb1, Cyp4f16, Shmt2, Atp5f1b, Ran, Bcl2l12, Slc36a1, Anapc11, Vac14, Tm9sf4, Lgals1, Slc75a1, Snd1, Gm5787, Nlrp1a, Apex1, Rasgrf2, Nomo1, Nup205, Ctsa, Pla2g15, Cnpy3, Plod1,
Gm1110, Prdx4, Poldip2, Naa10, Gm5619, Ptpn7, Fkbp4, Gsto1, Pomt1, Cope, Poc1a, Nhp2, Ssr2, Ergic1, St6galnac6, Sash1, Acy1, Nt5dc2, P2rx7, Med9, Suv39h1, Eri3, Itgb5, Trap1, Hdgf,
BC064078, Il3ra, 2610318N02Rik, Gtf2i, Rpn2, Rpl36-ps12, Gm15931, Slc2a5, Cd163, Tnfsf12, Hacd1, Abcb8, C1qbp, Prpf19, Sgip1, Mydgf, Mcm10, Il1r1, Mt1, Ndufb8, Cyc1, Gm5786, Gabarapl1, Tspan31, Tifab,
Naga, Akap1, Timm50, Ndufb4, Fkbp1a, Csf1r, Ide, Trem2, Mif, Uhrf1, Hoxa7, Gm10254, Ext1, Itga6, Angptl2, Hadh, Fam234a, Lhpp, Isyna1, Rcc2, Pepd, Stom, Cdkn1a, Nop16, Itga5,
Capn11, Slc18a1, Sult1c1, Nucb1, Snrpb, Tfap4, Nans, Pld4, Map3k20, Akr1a1, Atp5mc2, Rnf150, Cdk4, Sord, Tln2, Rnh1, Gba1, Nrg2, Lrrc59, Pcyox1l, Padi2, Dnajc10, Plppr3, Pigt, Selenbp1,
Impdh2, Nudt16l1, Haus4, Lrpap1, Emc1, Gna12, Tmbim1, Cln6, Pdxk, Tmem106c, G6pc3, Ece1, Ahcy, Fdxr, Klhdc3, Galk1, Plpp2, Bphl, Calr, Sh2d1b1, Slc35b2, Kyat3, Mrpl54, Gm5075, Gm12286

Down-regulated or lower (250):
Sh3bp5, Ifitm10, Rrm2b, Klhl4, Mdm4, Cfap119, Ublcp1, As3mt, Card6, Trim12a, Gzma, Ugcg, Map4k3, Slc25a53, Fyn, Tcp11l2, GM17555, Ctla2a, Gm42927, St3gal6, Skint3, Cd36, Kras, Vcam1, Zeb1,
Kctd12b, Ndrg2, Gprin3, Pcdh7, Prkca, Esyt2, Cd300ld5, Zfp429, Safb2, Vill, Niban3, Gm45038, Adgre4, Itga2b, Zrsr2-ps1, Sirpb1a, Eml5, Lypd6b, Klra7, Usp32, Cytip, Mcpt8, Jak2, Larp1b, Entpd5,
Prkcb, Ifi27l2a, Cyfip2, Itgax, Peli1, Ighv10-3, Dmtf1, Alpl, Ighv14-4, Ear2, Igkv8-34, Klra9, H2-T24, Lrrk2, Gm16409, Ripor2, Pip5k1b, Cd300ld3, Nfia, Klre1, Mgll, Igf2r, Gm17131, Tjp1, Rnf128,
Ptprc, Cecr2, Rbpms, Nedd9, Bhlhe40, Apol7e, Ighe, Heca, Bcl11a, Trbc2, Tspan13, Klrd1, Syne2, Gata3, Fhl2, Ehd2, Klrb1a, Ccr5, Axin2, Iqsec1, Kdm5b, Arhgap25, Hrh4, Rigi, Pmepa1,
Atp1b2, Lef1, Lrrn3, Trim5, Golga4, Scaper, Sgk1, Zmynd11, Gm42669, Cpeb4, Slc10a2, Cyp39a1, Optn, Pnisr, Carhsp1, Bcl11b, Ythdc1, Hs3st1, Cntrl, Trbc1, Slamf7, Golm2, Gm29216, Cd82, Vpreb3,
Ikzf2, Skil, Lipg, Lrif1, Slc30a4, Stap1, Prg2, Pcbp3, Apoe, Gngt2, Cd7, Arrdc3, Sytl2, Bnip3l, Dcaf6, Lars2, Gm10268, Ccl5, Cdk14, Ldhd, Ear6, Samd9l, Nfat5, F2r, Ear1,
Stk17b, Maged1, Mcoln3, Btg1, Igkv8-18, Klra8, Sec11c, Ighv1-62-2, Gm37102, Psg16, Gm10175, Kdm7a, Klrg1, Tmem140, Fbxo30, Picalm, Arid4b, Acap1, Frmd6, Samd3, Slamf9, Eya2, Dennd3, Rtl8b, Itpr2,
Trim56, Mmrn1, Xylt1, Cma1, Srsf5, Nkg7, Erc1, Btg2, Klf3, Gm42785, Cd300e, Gm2163, Klra4, Ube2e3, Ttc39b, Ace, Trp53inp1, AW549877, Sgms1, Bcl6, Sp100, Gadd45a, Cd96, Add3, Cd8b1,
Ust, Treml4, Sla2, Fbxo11, Rsbn1l, Pcmtd1, Zfp595, Spib, Dennd2d, Baz2b, Sytl3, Zfp488, Themis, Csrp3, Esco1, Gripap1, Septin1, Fam110c, Cd226, Gpr137b, Cd24a, Sp140l2, Tpsb2, Rnf19a, Jund,
Dapl1, Nefh, Prkcq, Rpgrip1, Chd7, Dennd1b, C1galt1, Il2ra, Adgrl2, Gm43960, Ell2, Zfp597, Slc28a2, Gpcpd1, Dip2c, Tmod3, Jak1, Igll1, Ca1, Manea, Zfp949, Klra1, Plod2, Tapt1, Mcpt4

Gene set: Cdk6 Direct Target Nup98-Fusion-Protein-Driven GSE134784 2
Study: GSE134784
